Organism: Homo sapiens
Source: Harmonizome dataset CMAP Signatures of Differentially Expressed Genes for Small Molecules
Set type: small molecule perturbation
Association: gene-small molecule associations by differential expression of gene following small molecule perturbation
Measurement: gene expression by microarray

Increased expression (100):
A2M, ACO2, ACTL8, AFDN, AKAP1, AKR1C1, ALS2CL, B3GNT3, BTG2, C1orf54, CABIN1, CACNA1I, CAMSAP1, CAV2, CCKAR, CD6, CDH15, CHRNE, COL8A1, COPA, DICER1, DNAJA4, DNAJC16, DNAJC4, EFR3B,
ERG, FAM182B, FGB, FMO5, FZR1, GFER, GHRHR, GK, GPRIN2, GRM7, HNF4A, HOXA9, HOXB6, HP, HPS1, HS3ST2, INKA2, KCNJ15, KCNK10, KIAA0319L, KLHL29, MAFB, MAGOH2P, MAPK14, MDM2,
MMP13, MYL11, NUDT18, NXPH4, ONECUT2, P2RY4, PACS1, PAK6, PDE10A, PDGFA, PKP1, PLCD1, PNMA8A, POU2F3, PRKCA, PSG1, RAB3IL1, RBM12B, RELB, RPH3A, RPL37A, RPLP2, SAG, SEMA4A, SIRPA,
SLC1A4, SLC7A8, SNCAIP, SNCG, ST3GAL4, STS, SYNC, SYNDIG1, TBX19, TENT5C, TGFBR2, TLR1, TMEM242, TMEM63A, TNFRSF10C, TP53I11, TPMT, TSPAN9, TULP1, UBE2I, UCN, VARS1, VDR, VIM, ZNF76

Decreased expression (95):
- ABCA11P (ATP binding cassette subfamily A member 11, pseudogene)
- ABCA12 (ATP binding cassette subfamily A member 12)
- ACTR8 (actin related protein 8)
- ACVR2B (activin A receptor type 2B)
- ADGRE5 (adhesion G protein-coupled receptor E5)
- ARRB2 (arrestin beta 2)
- BCKDHA (branched chain keto acid dehydrogenase E1 subunit alpha)
- CBL (Cbl proto-oncogene)
- CBX4 (chromobox 4)
- CBX8 (chromobox 8)
- CCNO (cyclin O)
- CEP85 (centrosomal protein 85)
- CHKB (choline kinase beta)
- CRABP1 (cellular retinoic acid binding protein 1)
- CRYBB2P1 (crystallin beta B2 pseudogene 1)
- CSTA (cystatin A)
- CTNNBIP1 (catenin beta interacting protein 1)
- DEAF1 (DEAF1 transcription factor)
- DGKZ (diacylglycerol kinase zeta)
- DNAJB2 (DnaJ heat shock protein family (Hsp40) member B2)
- DUSP2 (dual specificity phosphatase 2)
- DYRK3 (dual specificity tyrosine phosphorylation regulated kinase 3)
- E2F8 (E2F transcription factor 8)
- FBXL2 (F-box and leucine rich repeat protein 2)
- FHOD1 (formin homology 2 domain containing 1)
- FLOT2 (flotillin 2)
- FSTL3 (follistatin like 3)
- GABRB2 (gamma-aminobutyric acid type A receptor subunit beta2)
- GAREM1 (GRB2 associated regulator of MAPK1 subtype 1)
- GBF1 (golgi brefeldin A resistant guanine nucleotide exchange factor 1)
- GRB7 (growth factor receptor bound protein 7)
- GSTT1 (glutathione S-transferase theta 1)
- HIRA (histone cell cycle regulator)
- HOXC6 (homeobox C6)
- IMPDH1 (inosine monophosphate dehydrogenase 1)
- ITGA5 (integrin subunit alpha 5)
- KLHL36 (kelch like family member 36)
- KYAT1 (kynurenine aminotransferase 1)
- L2HGDH (L-2-hydroxyglutarate dehydrogenase)
- LRRC37A2 (leucine rich repeat containing 37 member A2)
- LYPD3 (LY6/PLAUR domain containing 3)
- LZTR1 (leucine zipper like post translational regulator 1)
- MAFG (MAF bZIP transcription factor G)
- MAP6D1 (MAP6 domain containing 1)
- MAST3 (microtubule associated serine/threonine kinase 3)
- MC1R (melanocortin 1 receptor)
- MCOLN1 (mucolipin TRP cation channel 1)
- MFAP2 (microfibril associated protein 2)
- MKNK2 (MAPK interacting serine/threonine kinase 2)
- MYL5 (myosin light chain 5)
- MYO9A (myosin IXA)
- NDE1 (nudE neurodevelopment protein 1)
- NOD1 (nucleotide binding oligomerization domain containing 1)
- NPY1R (neuropeptide Y receptor Y1)
- NT5DC3 (5'-nucleotidase domain containing 3)
- PAQR3 (progestin and adipoQ receptor family member 3)
- PIM1 (Pim-1 proto-oncogene, serine/threonine kinase)
- PLCB3 (phospholipase C beta 3)
- PLEKHA6 (pleckstrin homology domain containing A6)
- PLPP2 (phospholipid phosphatase 2)
- PLXNA3 (plexin A3)
- PPRC1 (PPARG related coactivator 1)
- PPT2 (palmitoyl-protein thioesterase 2)
- PROS1 (protein S)
- QTRT1 (queuine tRNA-ribosyltransferase catalytic subunit 1)
- RBM38 (RNA binding motif protein 38)
- RBM4B (RNA binding motif protein 4B)
- RHOBTB2 (Rho related BTB domain containing 2)
- RNF121 (ring finger protein 121)
- RRAGB (Ras related GTP binding B)
- SCAI (suppressor of cancer cell invasion)
- SIGIRR (single Ig and TIR domain containing)
- SIPA1L3 (signal induced proliferation associated 1 like 3)
- SLC2A6 (solute carrier family 2 member 6)
- SLC37A1 (solute carrier family 37 member 1)
- SMG1 (SMG1 nonsense mediated mRNA decay associated PI3K related kinase)
- SMPD2 (sphingomyelin phosphodiesterase 2)
- SPIDR (scaffold protein involved in DNA repair)
- STAG3L1 (STAG3 cohesin complex component like 1 (pseudogene))
- STK25 (serine/threonine kinase 25)
- TIMP2 (TIMP metallopeptidase inhibitor 2)
- TLE5 (TLE family member 5, transcriptional modulator)
- TMEM209 (transmembrane protein 209)
- TMEM62 (transmembrane protein 62)
- TNRC6B (trinucleotide repeat containing adaptor 6B)
- TNS2 (tensin 2)
- TTC33 (tetratricopeptide repeat domain 33)
- VPS54 (VPS54 subunit of GARP complex)
- VWA1 (von Willebrand factor A domain containing 1)
- XYLT2 (xylosyltransferase 2)
- ZBTB22 (zinc finger and BTB domain containing 22)
- ZNF282 (zinc finger protein 282)
- ZNF571 (zinc finger protein 571)
- ZNF767P (zinc finger family member 767, pseudogene)
- ZNF787 (zinc finger protein 787)

Gene set: harman-2806
